Silenced gene: FBXL15
Species: Homo sapiens
Database: CM4AI KOLF21J CRISPRi Gene Perturbation Atlas, Harmonizome

Up-regulated genes (265):
A3GALT2 ACADL ACER1 ACOT1 ACSS1 ADAD2 ADAM12 ADGRA2 AHSG AIFM3 AIPL1 ALDH1A2 ANGPTL8 ANKRD62 ARHGDIB ARMC1 ATP5F1E ATP5PO ATP6V0C BARHL1 BET1 BNC1 BSG C10orf90 C16orf54
C18orf32 C1orf116 C2orf78 C5orf58 C5orf63 C9orf43 CACNG1 CARNS1 CBFA2T3 CBLN3 CCDC158 CCDC163 CCDC17 CCDC194 CCN3 CD226 CD48 CEP112 CFAP74 CHTF8 CIMAP2 CLEC6A CNDP1 COL2A1 COX7A1
COX7C CPLANE2 CRLF2 CSDC2 CST6 CTPS2 CXCL13 CXCR5 CYP2A13 CYP2A6 CYP3A7 CYSRT1 DDTL DDX3X DFFB DGCR6 DIO3 DMRT1 DNAI1 DND1 EEF1A1 EFCAB12 EFCAB5 EFNB1 EID2
EIF1B EIF2S3B EIF4E1B ENGASE ENOPH1 EPHB3 EPPIN ETNPPL ETV2 FCAMR FKBP2 FMR1NB GATA6 GJD4 GNAT2 GPAA1 GPR149 GPR20 GRAMD2B GSDMA GSPT1 HCST HDAC8 HLTF HMX2
HRH4 ICAM5 IDO2 IGFL4 IGFLR1 IHO1 IKBKG INSYN1 ISG15 ITGA10 ITIH6 ITK IZUMO4 JAKMIP1 KCNE1 KCNG2 KCNRG KCTD4 KLF17 KLHDC2 KLK15 KLK3 KLK7 KPNA7 KRT86
KY LBHD1 LBP LIME1 LIPJ LMAN2 LOC124900192 LRRC19 LRRN4 LRTM2 MMP3 MSC MSH4 MTARC1 MTNR1B MUC16 MUC6 MZT2B NAPSA NAT1 NCF1 NDRG1 NEK10 NFKB1 NGFR
NHLRC1 NPFF NPIPA9 NPPA NPY OCM OCSTAMP OLAH OR10G3 OR2A12 OR2A5 OR56B1 OR9A2 ORM1 OVGP1 PARS2 PARVG PAX5 PBK PBOV1 PCDHGA6 PCGF6 PDCL2 PFN4 PGAP2
PGBD4 PHOSPHO1 PHOX2A PIH1D1 PIWIL2 PLA2G10 PLA2G4E PPDPFL PRAP1 PRB2 PRDM1 PRODH PRR19 PRSS50 PSMB1 PSMB3 PSMB5 PTGER1 PTGFR PTGS2 PTPN22 QRFP RASD2 RASGRF1 RBP4
REM2 RHOJ RNF128 RP2 RPL3 RPS3 S100A2 S100G SAP18 SCPPPQ1 SFTA2 SGCG SGPP2 SHROOM1 SKP1 SLC22A14 SLC22A17 SLC25A3 SLC30A9 SLC7A4 SLCO2B1 SLITRK1 SLITRK3 SLX1A SMIM26
SMIM45 SMKR1 SPINK2 SPMIP3 SPNS3 SPRYD4 ST6GALNAC1 STOML3 TAF9B TAS2R1 TAT TBXT TERB1 TICAM1 TIGD3 TIMM17B TMC2 TMEM100 TMPRSS11E TNFSF15 TNNI1 TOMM40L TP53INP2 TPCN1 TSHZ1
TSSK6 TWIST1 UCK1 UGT2A1 UNC13C VSIG10L2 VSTM1 WFDC1 WNT16 ZBP1 ZDHHC11B ZNF441 ZNF492 ZNF98 ZPBP
